Oxiconazole-1500 mg/kg in Corn Oil-Rat-Liver-3d
Rattus norvegicus, Enrichr library DrugMatrix

Set type: genes differentially expressed in rat or human cells and tissues after a compound
Resource: https://ntp.niehs.nih.gov/drugmatrix/

Up-regulated or higher (257):
Hspa5, Tyrobp, Abhd2, Orm1, Tspan12, Prkar2a, Spcs3, Smim14, Akr1d1, Asgr1, Banf1, Ndufaf8, Pgap6, Rab17, Ets2, Capn6, C1s, S100a9, Rras2, Skap2, Erp29, Abcb11, C4bpa, Carhsp1, Serp1,
Rbis, C1qa, Srd5a1, Krcc1, Plg, Fam89b, Ccl6, Sc5d, Dpyd, Plrg1, Slc19a2, Rab5if, Nherf1, Nrbp2, Clu, C4bpb, Gdi2, Fgb, Rab38, Gnmt, G3bp2, Rida, Serpina10, Smpd1, Cyp2c22,
Cxcl1, Itih3, Plpp5, Med11, Atp6ap2, Cp, Srsf11, Nme2, Fgfr2, P4hb, C1qc, Kat2b, Acp2, Hmg20b, Lcn2, Atp5pb, Snx3, Sar1b, Ldhal1, Lbp, Dnajc3, Clec4f, Tram1, Use1, Stat3,
Ssr3, Havcr1, Apoe, Serping1, Fndc3a, Stt3b, Usp14, Slc25a10, Prxl2b, Hmox1, Cisd1, Ip6k1, Eef1b2, Dhtkd1, Itih4, Gcgr, F10, Adh1c, Atg101, Cd63, Myh9, Tgoln2, Phb2, Pnp, Cyp1a2,
Itm2c, Tor1aip1, Slc35b3, Selenof, Il18, Nlgn2, Irf2bpl, Retreg1, Apoa5, Usp7, Nek6, Tmed9, Pecr, Nudt4, Tprg1l, Hp, Bpnt1, Glul, Pgk1, Abca8a, Pabir1, Vtn, Tnfrsf9, Bsg, Cfi,
Ammecr1l, Arhgap8, Manf, Nedd4, Osbpl9, Gabarap, Mtx2, Fcna, RGD1565889, Inpp5b, Cpne8, Luc7l2, Slc25a20, Eef2, Acox2, Sec23b, C3, Notch2, Slc38a2, Ube2g2, Net1, Cpb2, Lamp1, Mapk14, Lurap1l,
Uso1, Srd5a2, Serpina11, Timm10, Lrp1, Smad5, Mrps16, Ccdc47, Sod2, Pcolce, Rbm8a, Hrg, Fmo5, Marchf6, Rarres2, Rcl1, Rbp1, Icam1, Sult1a1, Sub1, Slc46a1, Ppp1ca, Vmp1, Selenop, Tmed7,
Arhgef7, Aspg, Acad8, Csrp1, Myadm, Gk, Jak3, Pdia4, Cnpy3, C9, Fndc3b, Kdelr2, C1qb, Masp1, Sarnp, Stap2, Cyb5b, Camk1, Sec22b, Fkbp1a, Tgm2, Nqo1, Slc27a2, Rnd2, Nus1,
Atp6v1c1, Acsl3, Rpl39, Cebpd, Gatad1, Glod5, Ssr1, Psmc1, Sdf2l1, Cdc50a, Cyp7a1, A2m, Canx, C13h1orf115, Vegfa, Pdcd6ip, Scp2, Serpina3n, Tat, Depp1, Nudt21, Serpina3c, Slpi, Enc1, Emc3,
Tmem254, Mlycd, Creld2, Cd302, Ddhd1, Spp2, C2, Glmp, Pyroxd2, Isyna1, Ccl22, Adra1b, Tmem176a, Aif1, Akap4, Bola1, Pdia3, Tm4sf4, Ninj1, Dpys, Nae1, Npc2, Fbxw5, Sec11c, Eci3,
Pdia5, Thada, Sert1, Popdc2, Tmed2, Sorbs1, Rpsa

Down-regulated or lower (343):
Abat, Abcb6, Abi1, Acaa1b, Acaa2, Acadl, Acadm, Acads, Acadvl, Acat1, Acly, Acsl4, Acta2, Adhfe1, Adi1, Adipor2, Adtrp, Ahcy, Aifm1, Akr1c14, Akr7a3, Alad, Alb, Aldh3a2, Aldh6a1,
Amfr, Anapc11, Ang, Aox1, Apcs, Apoa1, Apoa2, Apoc1, Arf5, Arhgef19, As3mt, Atf3, Atp5f1a, Atp5f1c, Atp5f1d, Atp5mc1, Atp5mc3, Atp5po, Azgp1, Baat, Bkgd, Btf3, Btg2, C17h6orf62-ps1, Ca3,
Cavin3, Ccdc80, Cd74, Cdc42, Cdip1, Cdk1, Cdo1, Cela1, Ces1c, Ces1e, Cib2, Clpx, Cmbl, Comt, Cops9, Copz1, Cox5a, Cpq, Cpt1a, Crat, Crb3, Creg1, Crot, Crym, Csad,
Csde1, Cth, Cyb5a, Cycs, Cyp17a1, Cyp2a2, Cyp2c11, Cyp2c6, Cyp2e1, Cyp2f4, Cyp3a18, Cyp3a23-3a1, Cyp4f6, Cyp51, Dars1, Dctpp1, Ddc, Decr1, Dgat2, Dhrs1, Dhrs3, Dio1, Uox, Dpp4, Eef1g,
Ehhadh, Eif3h, Enpp2, Ephx1, Ephx2, Etfb, Ethe1, F5, Fabp1, Fabp7, Fads1, Fads2, Fahd1, Fahd2a, Fam162a, Fasn, Fbp1, Fbxo9, Fetub, Fh, Fmo1, Ftcd, Fth1, Furin, G0s2,
G6pc1, Gamt, Gars1, Gbe1, Gchfr, Gckr, Gclc, Gclm, Gjb1, Glyatl2, Gnb1, Gnpnat1, Golga7, Grhpr, Grpel1, Gspt1, Gsta2, Gstm1, Gsta3, Gstp1, Gstt3, H1f0, Hacl1, Hadh, Hadhb, Hao2,
Hmga2, Hmgcs1, Hmgn1, Hnrnpk, Hprt1, Hsd17b10, Hsd17b2, Hsd17b6, HSD3B, Hspb3, Hspe1, Ibsp, Immt, Inhbe, Insig2, Isca2, Kcna2, Khk, Kynu, Lactb2, Lamtor4, Lcat, Ldha, Lhpp, Lipc,
LOC100125365, LOC302085, LOC685548, Macrod1, Map2k5, Mcee, Mdh2, Me1, Mgmt, Mgst1, Mif, Mpc1, Mrpl15, Mrpl16, Mrpl18, Mrpl30, Mrpl41, Mrps23, Mrps25, Mrps35, Mrps7, Msrb1, Mst1, Mtarc2, Mvd,
Napa, Naxd, Ndufa3, Ndufa5, Ndufb10, Ndufb11, Ndufb5, Ndufb7, Ndufs7, Ndufv2, Nedd8, Nfe2l2, Nfib, Nipsnap3a, Nme3, Nr0b2, Nr1h4, Nrep, Nsdhl, Nt5e, Ntmt1, Nupr1, Osgin1, Otc, Oxa1l,
Pah, Paics, Papss2, Pccb, Pebp1, Pemt, Perp, Pgam1, Pgrmc1, Pigr, Pitpnb, Plk2, Plpp3, Pmvk, Pnrc1, Pold4, Pon1, Ppa1, Prdx1, Prdx2, Prdx4, Prodh2, Prph, Psma4, Psma5,
Psmb3, Psmd2, Psme1, Psmg1, Ptgis, Ptgr1, Pttg1ip, Pxmp2, Ran, Rbbp7, Rcbtb2, Rdh16, Reep6, Retsat, RGD1309362, Rnase4, Rnls, Rpl10, Rpl10a, Rpl12, Rpl23, Rpl29, Rpl32, Rps10, Rps11,
Rps15, Rps17, Rps19, Rps20, Rps3a, Rps6, RT1-Da, Samm50, Sat2, Sdhb, Sec11a, Selenbp1, Serf2, Serpind1, Sgta, Shfl, Shmt2, Sigmar1, Slc10a1, Slc22a1, Slc25a3, Slc25a30, Slc2a2, Slc37a4, Slc39a4,
Slc40a1, Slc66a2, Snrnp25, Sod1, Sparc, St3gal6, Stbd1, Steap3, Stmn1, Stmp1, Suclg1, SULT1C1, Sult1e1, Sult2a1, Swi5, Tacr1, Tent2, Tfam, Thnsl2, Timm8a1, Tmem14c, Tmem205, Tpcn1, Trap1, Tsc22d1,
Tsku, Tst, Tubb4b, Txn1, Ubl4a, Ugdh, Ugp2, UGT1A6, Ugt2b15, Unc5a, Upb1, Urah, Urod, Vdac2, Wbp1l, Wbp2, Ywhah
